Set: LJP005 BT20 3H-LDN-193189-1.11
Species: Homo sapiens
Database: Enrichr library LINCS L1000 Chem Pert
Set type: genes differentially expressed after treatment with a drug or compound
Resource: https://clue.io/

Up-regulated or higher (23):
- ALB (albumin)
- COL3A1 (collagen type III alpha 1 chain)
- ST6GAL1 (ST6 beta-galactoside alpha-2,6-sialyltransferase 1)
- CCL20 (C-C motif chemokine ligand 20)
- THBS2 (thrombospondin 2)
- CD36 (CD36 molecule (CD36 blood group))
- CRYBG1 (crystallin beta-gamma domain containing 1)
- SERPINA5 (serpin family A member 5)
- ABAT (4-aminobutyrate aminotransferase)
- COL1A2 (collagen type I alpha 2 chain)
- ANXA1 (annexin A1)
- ACSL1 (acyl-CoA synthetase long chain family member 1)
- KCTD12 (potassium channel tetramerization domain containing 12)
- CPD (carboxypeptidase D)
- IGFBP2 (insulin like growth factor binding protein 2)
- KRT15 (keratin 15)
- EPHA3 (EPH receptor A3)
- KLK11 (kallikrein related peptidase 11)
- DLX2 (distal-less homeobox 2)
- SYNM (synemin)
- NFKBIB (NFKB inhibitor beta)
- TUBB2A (tubulin beta 2A class IIa)
- TNFSF10 (TNF superfamily member 10)

Down-regulated or lower (20):
- PROM1 (prominin 1)
- ASCL1 (achaete-scute family bHLH transcription factor 1)
- PHLDA1 (pleckstrin homology like domain family A member 1)
- MTA1 (metastasis associated 1)
- NMU (neuromedin U)
- FOSL1 (FOS like 1, AP-1 transcription factor subunit)
- DNAJB1 (DnaJ heat shock protein family (Hsp40) member B1)
- HSPA8 (heat shock protein family A (Hsp70) member 8)
- IER3 (immediate early response 3)
- HEPH (hephaestin)
- CBR3 (carbonyl reductase 3)
- UGCG (UDP-glucose ceramide glucosyltransferase)
- CCNA2 (cyclin A2)
- CDC25A (cell division cycle 25A)
- ANXA3 (annexin A3)
- NRIP1 (nuclear receptor interacting protein 1)
- PSPH (phosphoserine phosphatase)
- PIP5K1B (phosphatidylinositol-4-phosphate 5-kinase type 1 beta)
- LSR (lipolysis stimulated lipoprotein receptor)
- PODXL (podocalyxin like)
